CPC015 A549 24H-nonoxynol-9-10.0
Homo sapiens, Enrichr library LINCS L1000 Chem Pert

Set type: genes differentially expressed after treatment with a drug or compound
Resource: https://clue.io/

Up-regulated or higher (50):
CD47, IFNW1, CDH17, ADH5, NPM1, RAC2, BCR, CBLL1, ZNF862, C2CD5, NRG1, HSD17B11, ITGA6, PCGF3, RRP8, NPRL3, ZSCAN18, CNPPD1, DUSP4, DYRK2, GRID2, MAB21L1, LSM14A, CCNB1, NRIP3,
TRIM13, ZNF83, ENTPD4, ZSCAN2, APOE, ATP2B1, DTX2, SH3BP5, SOS2, ZSCAN5A, CTBP2, ARID1A, FBXO11, ASRGL1, IL13RA1, RPA2, ZSCAN32, VEGFA, SNCA, ZSWIM1, VIPAS39, NPAS2, ATXN2L, KCNF1, ALG12

Down-regulated or lower (43):
GFI1B, CA12, PIK3R3, DEGS1, TMCO1, ATXN7L1, CASQ2, CDK10, DYNC1LI1, CNPY3, TP53BP2, TOR1A, CEP57, KLHL35, OXCT1, DAXX, HNF4A, CCZ1, CASKIN2, CLEC16A, STAT5B, GAPDH, AGGF1, CCT8L2, KIFBP,
SOX11, ERBB2, DSG2, ATP6V0E1, IGFBP1, CHST3, FMO5, KDELR2, ARHGEF40, CD7, MAP3K4, RHOV, CIAO3, NALF2, MELK, HROB, ECEL1, TMEM267
